# Investigate Regulated Casz1 C2C12 GSE126144 1

Organism: Mus musculus
Source: Enrichr library RNAseq Automatic GEO Signatures Mouse
Set type: genes differentially expressed between conditions of a GEO RNA-seq study

Up-regulated or higher (250):
Acot7, Adcy7, AIM1, Anln, Apln, Apol9a, Aqp1, Aqp5, Asap3, Asf1b, Atad2, Atoh8, Aurka, Aurkb, Birc5, Bmp4, Brinp3, Bub1, Bub1b, Ca13, Ca3, Cadm1, Ccna2, Ccnb1, Ccnb2,
Ccnd1, Ccnf, Cd34, Cdc20, Cdc25b, Cdc25c, Cdca2, Cdca3, Cdca7l, Cdca8, Cdk1, Cdkn2c, Cdkn2d, Cenpa, Cenpi, Cep55, Chaf1b, Chtf18, Cip2a, Ckap2, Cks2, Col8a2, Cpt1a, Cxcr4, Cyld,
Dbf4, Dcaf15, Dck, Diaph3, Dipk1b, Dlgap5, Dnajc9, Dut, Ect2, Eeig2, Epha1, Epha2, Eps8, Esco2, Fancd2, Fbxo5, Fen1, Fignl1, Fmo1, Foxm1, Fscn1, Ftl1, Gas2l3, Gnai1, Gper1,
Grem1, Gsta4, Gstm1, Gtse1, Gvin2, H1f1, H1f3, H1f4, H1f5, H2-D1, H2ac10, H2ac11, H2ac12, H2ac13, H2ac15, H2ac18, H2ac4, H2ac6, H2af-ps2, H2ax, H2bc12, H2bc13, H2bc14, H2bc15, H2bc24,
H2bc3, H2bc6, H2bc7, H2bc9, H3c1, H3c10, H3c11, H3c13, H3c15, H3c2, H3c3, H3c4, H3c6, H3c7, H3c8, H4c11, H4c12, H4c16, H4c18, H4c2, H4c6, H4c8, Hip1r, Hjurp, Hmgb2,
Hmmr, Id2, Ifih1, Ifit1, Igfbp2, Iqgap3, Isg15, Itga3, Kbtbd11, Kif11, Kif14, Kif18a, Kif18b, Kif20a, Kif22, Kif23, Kif2c, Kif4, Kifc1, Knstrn, Lgals3, Lig1, Lix1, Lmnb1, Lurap1l,
Ly6a, Mad2l1, Man2b1, Mastl, Mcm2, Mcm3, Mcm5, Mcm6, Mcm7, Melk, Hgf, Met, Mis18bp1, Mt1, Mt2, Mxd3, Ncapg, Ncapg2, Ncaph, Ndc80, Nde1, Nek2, Nqo1, Nudt21, Nuf2, Nusap1,
Nynrin, Id3, Osbp2, Pax7, Pbk, Pclaf, Pcna, Pcsk9, Pde4b, Pimreg, Plaur, Plcd3, Plk1, Plk4, Pola1, Pold1, Pole, Prc1, Prim1, Prrg4, Prrx1, Ptgs1, Ptma, Pttg1, Pxdc1,
Racgap1, Rfc5, Rnaseh2a, Rpa1, Rrm2, Sack1d, Selenoh, Serinc5, Sfrp1, Sgo2a, Spp1, Shc2, Shcbp1, Sirpa, Ska3, Slc16a11, Slc16a3, Slc27a1, Slc5a3, Smc2, Smc4, Spag5, Spc25, Spint1, Spock2,
Stmn1, Stxbp2, Sulf2, Tacc3, Tafa5, Tap2, Tcaf2, Tcf19, Thbd, Tk1, Tkt, Tmpo, Top2a, Tpx2, Trmt1, Trmt112-ps2, Ttk, Tubb3, Ugdh, Uhrf1, Wdr6, Zdhhc2, Zfp367, Zwilch

Down-regulated or lower (250):
Prkag3, Ammecr1, Mboat2, Ccdc88c, Postn, Ntn4, Ccn2, Cdh13, Slc12a2, Pvr, Jph1, Nav2, Tnni1, Tead4, Bnc2, Aspn, Shroom3, Cdkn1a, Sema3d, Trim72, Mttp, Tg, 1110002E22Rik, mt-Atp8, Trp53inp2,
Tnnc1, Nrep, Mef2a, Klhl41, Iffo1, Prkaa2, C1qtnf3, Tnfaip3, Col4a2, Slc7a5, Rb1, Abra, Rhobtb2, Igf2, Gab2, Atp2a1, Tnnt3, Chrng, Rflnb, Col5a3, Wnt9a, Col6a2, Dag1, Itga11, Prepl,
Mymk, Samd8, Nupr1, Dusp3, Gpm6b, Pgm5, Rrad, Pdgfc, Pmepa1, Nuak1, Erbb3, Myh2, Rap1gap2, Tagln, Slco3a1, Cavin4, Tnnc2, Unc45b, Actg2, Tnni2, Rassf3, Ccn4, Lmod1, Cmklr1, Myom1,
Adgrl3, Synpo2l, Tnnt1, Myh7, Kif26b, Neb, Rrp12, Ank1, Fam167a, Ccdc134, Pdgfb, Bhlhe40, Cemip, Traf4, Tbc1d8, Tmem38a, Porcn, G0s2, Casq2, Ckm, Lmod3, Itgb6, Unc13d, Slc49a3, Pacsin3,
Fbln5, Atp1a2, Dnajb5, Trim63, Coq8a, Dyrk2, Dcn, Cobl, Igf2r, Cilp, Mtss2, 2310022B05Rik, Baiap2l1, Tmod1, Adamts16, Ccnd3, Trim54, Kctd11, Akap6, Unc5c, Pgam2, Sipa1l2, Pmaip1, Mid1, Neurl1a,
Patj, Edil3, Tpm2, F11r, Camk1g, Ldb3, Cacnb1, Nes, Dclk1, Myom3, Midn, Mmp15, Sox11, Eda2r, Bcl6, Hrc, Obscn, Fat4, Adamts4, Vamp5, Nrap, Hivep2, Trim55, Plpp7, Dlgap4,
Mef2c, Fn1, Mllt11, Pfkm, Anxa11, Angpt4, Fabp3, Apobec2, Susd6, Ablim3, Ankrd23, Styxl2, Enah, Sntb1, Myh3, Smyd1, Cfh, Hecw2, Inpp4b, Dtx4, Stac3, Myl4, Fyn, Casz1, Cotl1,
Klhl31, Srl, Trps1, Mustn1, Sorbs1, Col1a1, Sik1, Col8a1, Actn2, C1s1, Gprc5c, Ryr1, Cacna1s, Dysf, Ccdc141, Dip2c, Wdr44, Bgn, Sort1, Adamtsl2, Tbx15, Mybph, Svil, Fst, Lrig1,
Tubb6, Lrrn1, C1galt1c1, Actc1, Fam20a, Aamdc, Itga5, Prag1, Tnnt2, Emc2, Flnc, Fam171a2, Zfp568, Kcnq4, Fstl3, Tmem182, Itga6, Rbm38, Xirp1, Myh1, Smim10l1, Hjv, Ttn, Scn7a, Fbn1,
Pygm, Cers6, Sgcg, Pid1, Jag1, Gys1, Plk2, Cd55, C1ra, Tmsb10, Zbtb18, Adgrg6, Alpk3, Myl6b, Obsl1, Myh4, Atp2a2, Ube2g2, Prune1, Fzd2, Prelp, Txlnb, Thsd7a, Hbegf, Adamts12

Study: GSE126144
